Compound: diethylcarbamazine
Species: Homo sapiens
Database: DSigDB
Evidence: expression signature from Connectivity Map microarrays

Down in PC3 cells (2):
- RDX (radixin)
- SPTSSA (serine palmitoyltransferase small subunit A)
